# Clobetasol propionate_PANC-1

Organism: Homo sapiens
Source: Harmonizome dataset Tahoe Therapeutics Tahoe 100M Perturbation Atlas
Set type: drug perturbation
Association: gene-drug perturbation associations by differential expression of gene following drug perturbation
Measurement: gene expression by RNA-seq

Clobetasol propionate perturbation in PANC-1 cell line (Tahoe Therapeutics)

Increased expression (100):
VCL, ERRFI1, EGFR, AHNAK, ASAP1, CARD18, PLEKHG2, SLC35F3, UTRN, SCD, KCNQ5, MED13L, DST, FKBP5, EPAS1, ZNF780B, HMGA2, AKAP13, EFNA5, ARHGEF28, THSD4, SDK1, LPP, VMP1, DNAH5,
IMMP2L, ADGRG6, DDAH1, RASAL2, ANXA2, SBF2, SLC38A2, ARHGAP26, RABGAP1L, LDLRAD3, PHF14, SMYD3, FGD4, SEC14L1, BCL2L1, SPIDR, MSRB3, UAP1, TMEM135, EXOC4, STXBP5, TANC2, UBASH3B, TBC1D8, ZNF644,
ZBTB20, CACNA1D, RUSC2, ARHGAP29, OSMR, EIF4G3, SRGAP1, MBNL1, HDAC8, PLCE1, AKT2, METTL15, SOD2, PPP3CA, EHBP1, VPS13B, ARB2A, FAF1, CMSS1, SMURF2, TTC17, ACACA, CRIM1, NFIA, ELL2,
ABCC4, ZC3H12B, NCOA7, MOSMO, ARHGEF12, WDR27, PTPN12, SLC39A11, PRKDC, MTHFD1L, DNHD1, ATM, IL6ST, FAM135A, ADIPOR2, PRIM2, NFE2L2, REV3L, TBC1D5, ITPR2, CAMKMT, TOP1, TMEM41B, ATP9B, DPY19L1

Decreased expression (100):
- RPS16 (ribosomal protein S16)
- VIM (vimentin)
- GAPDH (glyceraldehyde-3-phosphate dehydrogenase)
- PTMA (prothymosin alpha)
- HSP90B1 (heat shock protein 90 beta family member 1)
- SERPINE1 (serpin family E member 1)
- KCNMA1 (potassium calcium-activated channel subfamily M alpha 1)
- FBL (fibrillarin rRNA 2'-O-methyltransferase)
- FTL (ferritin light chain)
- UACA (uveal autoantigen with coiled-coil domains and ankyrin repeats)
- HSP90AB1 (heat shock protein 90 alpha family class B member 1)
- ERO1A (endoplasmic reticulum oxidoreductase 1 alpha)
- RPLP2 (ribosomal protein lateral stalk subunit P2)
- RPL35A (ribosomal protein L35a)
- RPLP1 (ribosomal protein lateral stalk subunit P1)
- RPS12 (ribosomal protein S12)
- HSPA5 (heat shock protein family A (Hsp70) member 5)
- RPS8 (ribosomal protein S8)
- HSP90AA1 (heat shock protein 90 alpha family class A member 1)
- RPL37A (ribosomal protein L37a)
- ITGA2 (integrin subunit alpha 2)
- TM4SF1 (transmembrane 4 L six family member 1)
- RPS2 (ribosomal protein S2)
- SPAG9 (sperm associated antigen 9)
- RPS3 (ribosomal protein S3)
- NAV2 (neuron navigator 2)
- SQSTM1 (sequestosome 1)
- PTP4A2 (protein tyrosine phosphatase 4A2)
- PLOD2 (procollagen-lysine,2-oxoglutarate 5-dioxygenase 2)
- GOLGA4 (golgin A4)
- P4HB (prolyl 4-hydroxylase subunit beta)
- HMGA1 (high mobility group AT-hook 1)
- LRRFIP1 (LRR binding FLII interacting protein 1)
- SEPTIN7 (septin 7)
- NAP1L1 (nucleosome assembly protein 1 like 1)
- RPS6 (ribosomal protein S6)
- TPT1 (tumor protein, translationally-controlled 1)
- PKM (pyruvate kinase M1/2)
- SMAD3 (SMAD family member 3)
- PDIA3 (protein disulfide isomerase family A member 3)
- EIF1 (eukaryotic translation initiation factor 1)
- RPS27A (ribosomal protein S27a)
- RPLP0 (ribosomal protein lateral stalk subunit P0)
- FOSL1 (FOS like 1, AP-1 transcription factor subunit)
- ICAM1 (intercellular adhesion molecule 1)
- KTN1 (kinectin 1)
- WWTR1 (WW domain containing transcription regulator 1)
- ACTG1 (actin gamma 1)
- GNAS (GNAS complex locus)
- CENPF (centromere protein F)
- GRK5 (G protein-coupled receptor kinase 5)
- S100A6 (S100 calcium binding protein A6)
- CTSD (cathepsin D)
- HSPD1 (heat shock protein family D (Hsp60) member 1)
- RPS13 (ribosomal protein S13)
- RPL11 (ribosomal protein L11)
- TMSB10 (thymosin beta 10)
- SNX14 (sorting nexin 14)
- ADM (adrenomedullin)
- RPS17 (ribosomal protein S17)
- CTBP2 (C-terminal binding protein 2)
- PFN1 (profilin 1)
- PSMC4 (proteasome 26S subunit, ATPase 4)
- UPP1 (uridine phosphorylase 1)
- RACK1 (receptor for activated C kinase 1)
- TAX1BP1 (Tax1 binding protein 1)
- DDIT4 (DNA damage inducible transcript 4)
- EEPD1 (endonuclease/exonuclease/phosphatase family domain containing 1)
- SEPTIN9 (septin 9)
- LOC112694756 (uncharaterized LOC112694756)
- YBX1 (Y-box binding protein 1)
- KDM2A (lysine demethylase 2A)
- FMNL2 (formin like 2)
- RPS25 (ribosomal protein S25)
- B2M (beta-2-microglobulin)
- RPL30 (ribosomal protein L30)
- RPS24 (ribosomal protein S24)
- RPL36A (ribosomal protein L36a)
- RPL37 (ribosomal protein L37)
- KPNB1 (karyopherin subunit beta 1)
- EIF3K (eukaryotic translation initiation factor 3 subunit K)
- P4HA1 (prolyl 4-hydroxylase subunit alpha 1)
- RPL38 (ribosomal protein L38)
- CDCP1 (CUB domain containing protein 1)
- APLP2 (amyloid beta precursor like protein 2)
- RPL9 (ribosomal protein L9)
- MYO10 (myosin X)
- RPL28 (ribosomal protein L28)
- HSPG2 (heparan sulfate proteoglycan 2)
- PABPC1 (poly(A) binding protein cytoplasmic 1)
- WSB1 (WD repeat and SOCS box containing 1)
- COL18A1 (collagen type XVIII alpha 1 chain)
- HMGB1 (high mobility group box 1)
- SYNJ2 (synaptojanin 2)
- HSPA9 (heat shock protein family A (Hsp70) member 9)
- VEGFA (vascular endothelial growth factor A)
- NPM1 (nucleophosmin 1)
- RPS19 (ribosomal protein S19)
- EIF4G2 (eukaryotic translation initiation factor 4 gamma 2)
- SET (SET nuclear proto-oncogene)
